Organism: Homo sapiens
Source: DSigDB
Evidence: expression signature from Connectivity Map microarrays

Up in MCF7 cells (2):
- CYP1A1 (cytochrome P450 family 1 subfamily A member 1)
- CYP1B1 (cytochrome P450 family 1 subfamily B member 1)

Compound: Y-27632
